# Mibefradil

Organism: Homo sapiens
Source: Enrichr library LINCS L1000 Chem Pert Consensus Sigs
Set type: genes differentially expressed after treatment with a drug or compound
Resource: https://maayanlab.cloud/sigcom-lincs/#/Download

Up-regulated or higher (246):
PHLDA1, ANXA6, TOX3, OSBPL1A, AKR1C1, KRT15, NEU1, SLC3A2, GPX2, PDZK1, G6PD, LSM5, PITPNC1, NUPR1, E2F2, S100P, DDIT3, PPM1H, PHF1, HNMT, DNAJC12, WWOX, EEIG1, C1S, DHCR7,
FAM117A, IDH1, GPNMB, EIF5, BEX1, ACE2, HMGN4, SORD, SPINK1, VPS13C, CIB1, RNF128, ABHD2, TBX3, CES1, HMGCR, CNN1, ELOVL6, MGST3, SVIL, FDFT1, PHYH, DPYSL2, DIAPH2, GDF15,
PTER, SCD, GLUL, PGD, PRR4, DPEP1, INSIG1, MAFB, KYNU, YPEL5, CEACAM6, ACSL3, CAPN2, FGF13, RASA4, CEMIP, QPCT, CPA3, PSMB8, FST, SLC19A2, DHRS2, AMDHD2, MLLT11, BHLHE41,
PER3, TNFAIP8, SLC1A1, THBS4, SLC2A10, CD52, PIK3IP1, GATA6, TNFAIP3, PENK, CHN2, SFRP4, CRYBG1, CDK14, CLIC4, RAP1GAP, ALDH1A1, TMT1A, TBC1D9, ALCAM, ZBTB18, NEBL, MAP7, PCP4, RDH11,
ERBB4, HSD17B7, AZGP1, MSMO1, ENPP1, TFF1, ERCC5, HLA-DQA1, ERG28, SQSTM1, NPY, MMP7, EHHADH, AGR2, GAS1, AFP, SPOCK1, IRS1, DDIT4, IGFBP6, HERPUD1, STK26, VAT1, LAPTM4A, RAP2A,
HMGCS1, RASGRP1, SH3BGRL, CD59, SLCO4C1, S100A11, GPX4, ECM1, SDCBP, SORBS1, MAGED2, GALNT7, TSPAN1, SQLE, CTSH, BTG1, COBLL1, PERP, SERPINE2, RAB32, CDS1, HMOX1, NAV2, ICA1, MARCKS,
GOLGA8A, IL2RG, NQO1, DHCR24, CRISP3, RNF103, LYZ, PSCA, NDFIP1, PDZK1IP1, GSTA1, NHERF1, CALB1, PCK2, ARL6IP1, TNKS2, IRX5, GMDS, NR1D2, PLAAT3, MGAM, LSS, TNFRSF11B, ADD3, RRAGC,
CETN2, DCXR, ABHD6, SLC44A4, NSDHL, PDZRN3, SGK1, RNF43, RAD23B, APOA1, KIF14, ABCC5, BASP1, ACAT2, IDI1, SLC7A8, CSTB, PAN2, SLC37A4, SPINT2, ST6GALNAC2, C1RL, EBP, TRIOBP, STAG2,
HMG20B, QPRT, AMACR, SLC7A11, S100A10, CMTM6, CDH1, SLC38A1, TGIF1, SULT1C2, KDM3A, CDKN1B, NPC2, TARP, CCNG2, BLNK, TM4SF1, IFRD2, INSIG2, OGA, OSBPL8, CXCL12, MMP3, RBM47, CYP51A1,
AKR1C3, CREBL2, HDGFL3, PLAAT4, PNRC1, MAP1LC3B, DIPK1A, TSPAN8, SC5D, UPF3A, ALDH3A1, FXYD2, CST3, GNPDA1, FLNA, CXCL9, STAT1, AKR1C2, WASHC3, NUDT9, CLGN

Down-regulated or lower (248):
AASDHPPT ABCA8 ABCG1 ADA ADAM19 ADGRF5 ADGRL2 ADM ADORA2B AKAP12 AMPH ANGPT2 ANOS1 APLP1 AQP1 AQP4 AQP8 ARNT2 ASS1 ATP1A2 BOP1 BRD4 BTBD3 BTG3 C1QA
C4BPA CA12 CA2 CA3 CA4 CADM1 CASP2 CBFA2T3 CCNB1 CCNE1 CD14 CD163 CD200 CD53 CD93 CDC25A CDH5 CDH6 CDKN2A CHI3L1 CHP2 CHRNA1 CHST2 CLIC5 CNN3
CNOT4 COL18A1 COL21A1 COL3A1 COLEC12 COX7A1 CP CPM CRABP1 CRK CYC1 CYCS DDX21 DENND2A DLC1 DLX2 DLX5 DMD DNAJA3 DPAGT1 DUSP7 E2F5 EDN1 EDN3 EEF1A2
EGR3 EIF2S3 EIF5A EPHA3 ERGIC2 ETS1 EXT1 FABP5 FAM107A FAM3C FBXL12 FCGR3B FCN3 FH FJX1 FRZB FUT1 GAL GAPDH GIMAP6 GJA1 GLTP GMFG GNAS GPM6B
GPX7 GRIA2 HBB HBD HBEGF HEY1 HNRNPL HOXD1 HPSE IDH3A IKZF1 INHBB ISYNA1 ITM2C JAG2 KCNJ2 KLF13 KLK10 KLK6 KLK8 KRT17 KRT7 L1CAM LAMA4 LAMP5
LAP3 LAPTM4B LAPTM5 LHFPL6 LIF LOXL2 LPL LRRN3 LY6E MAGEA3 MAGEA4 MARCO MCAM MCM4 MCM5 MCM6 MCM7 MDK MECOM MEST MPPED2 MRPL15 MRPS2 MS4A12 MSX1
MT1M MTUS1 MUC16 MYBPC1 MYH10 NCAPD3 NDUFS2 NID1 NID2 NLRP2 NOP56 NOTCH3 NPTX2 NSF NSFL1C NT5DC2 NUTF2 NXN OLFM1 OLFML2A ORC1 OXA1L OXTR PACSIN3 PADI2
PCDH17 PCDH9 PCK1 PCNA PDE4A PDZD2 PELI1 PLAT PLCE1 PLS3 PLTP PODXL POLE2 PPP2R1B PRAME PRKD2 PTCH1 PTDSS1 PUDP PUF60 PUM3 PUS7 RBP1 RFTN1 RGCC
RGS3 RIMS3 RNASE1 RTCA RTN2 RUNX3 S100A8 S100A9 SCD5 SCG2 SCGB2A1 SDC2 SERPINB9 SFTPA2 SFTPB SH2B2 SLC26A2 SLC26A3 SLC34A2 SLPI SMARCD3 SOX17 SPARCL1 SPON1 SPRY1
SPRY4 ST6GALNAC5 STAT3 STK10 STT3A SYNPO TBX2 TCP1 TEAD4 TFAP2C TFRC TIAM1 TIMM17A TIMM9 TNFSF10 TSPAN7 TYMS UCK2 UGT2B17 USP7 VSIG4 VWF ZMAT3
